Cell-essential genes from a targeted transcription factor screen in SET-2
Homo sapiens, BioGRID ORCS

this is not a genome-wide screen; the authors screened a targeted transcription factor domain library in AML versus non-AML cells

Cells: SET-2 (Acute Myeloid Leukemia Cell Line)
Setup: Timecourse, 12 Doublings
Phenotype: cell proliferation
Library: CRISPRn Targeted Transcription Factor Domain Library (Vakoc, 2018) (CRISPRn, knockout, Cas9)
Format: Pool, negative selection
Genes scored: 1427
Analysis: Log2 Fold Change (L2FC)
Hit criterion: Score.1 (CRISPR Score (CS)) < -1.5
Study: Tarumoto Y (2018), PMID 29526696

Hits (88):
- MYC (MYC proto-oncogene, bHLH transcription factor): CRISPR Score (CS) -7.7
- RUNX1 (RUNX family transcription factor 1): CRISPR Score (CS) -7.03
- THAP11 (THAP domain containing 11): CRISPR Score (CS) -6.71
- SRF (serum response factor): CRISPR Score (CS) -6.54
- ERG (ETS transcription factor ERG): CRISPR Score (CS) -5.93
- CDC5L (cell division cycle 5 like): CRISPR Score (CS) -5.58
- TAL1 (TAL bHLH transcription factor 1, erythroid differentiation factor): CRISPR Score (CS) -5.22
- MYB (MYB proto-oncogene, transcription factor): CRISPR Score (CS) -5
- ZZZ3 (zinc finger ZZ-type containing 3): CRISPR Score (CS) -4.98
- CBFB (core-binding factor subunit beta): CRISPR Score (CS) -4.94
- ATF4 (activating transcription factor 4): CRISPR Score (CS) -4.87
- TERF2 (telomeric repeat binding factor 2): CRISPR Score (CS) -4.77
- MAX (MYC associated transcriptional regulator X): CRISPR Score (CS) -4.77
- KLF1 (KLF transcription factor 1): CRISPR Score (CS) -4.56
- ZPR1 (ZPR1 zinc finger): CRISPR Score (CS) -4.48
- NFYA (nuclear transcription factor Y subunit alpha): CRISPR Score (CS) -4.21
- MYBL2 (MYB proto-oncogene like 2): CRISPR Score (CS) -4.18
- GATA1 (GATA binding protein 1): CRISPR Score (CS) -4.09
- NRF1 (nuclear respiratory factor 1): CRISPR Score (CS) -3.91
- CEBPZ (CCAAT enhancer binding protein zeta): CRISPR Score (CS) -3.85
- ZNF143 (zinc finger protein 143): CRISPR Score (CS) -3.81
- YBX1 (Y-box binding protein 1): CRISPR Score (CS) -3.7
- YY1 (YY1 transcription factor): CRISPR Score (CS) -3.67
- ZBTB17 (zinc finger and BTB domain containing 17): CRISPR Score (CS) -3.65
- SMARCE1 (SWI/SNF related BAF chromatin remodeling complex subunit E1): CRISPR Score (CS) -3.64
- ZNF407 (zinc finger protein 407): CRISPR Score (CS) -3.62
- NFYC (nuclear transcription factor Y subunit gamma): CRISPR Score (CS) -3.58
- FOXD4L5 (forkhead box D4 like 5): CRISPR Score (CS) -3.39
- TTF1 (transcription termination factor 1): CRISPR Score (CS) -3.15
- ZNF335 (zinc finger protein 335): CRISPR Score (CS) -3.01
- TCF12 (transcription factor 12): CRISPR Score (CS) -2.91
- CERS4 (ceramide synthase 4): CRISPR Score (CS) -2.78
- ZFP69 (ZFP69 zinc finger protein): CRISPR Score (CS) -2.78
- FOXD4L6 (forkhead box D4 like 6): CRISPR Score (CS) -2.74
- ZBTB11 (zinc finger and BTB domain containing 11): CRISPR Score (CS) -2.74
- TFAM (transcription factor A, mitochondrial): CRISPR Score (CS) -2.61
- HINFP (histone H4 transcription factor): CRISPR Score (CS) -2.58
- HHEX (hematopoietically expressed homeobox): CRISPR Score (CS) -2.57
- NFE2L1 (NFE2 like bZIP transcription factor 1): CRISPR Score (CS) -2.51
- ZNF691 (zinc finger protein 691): CRISPR Score (CS) -2.3
- SNAPC4 (small nuclear RNA activating complex polypeptide 4): CRISPR Score (CS) -2.29
- ELF2 (E74 like ETS transcription factor 2): CRISPR Score (CS) -2.27
- ZNF503 (zinc finger protein 503): CRISPR Score (CS) -2.25
- ZFP36L1 (ZFP36 like 1 zinc finger CCCH-type): CRISPR Score (CS) -2.25
- CTCF (CCCTC-binding factor): CRISPR Score (CS) -2.19
- TERF1 (telomeric repeat binding factor 1): CRISPR Score (CS) -2.17
- THAP3 (THAP domain containing 3): CRISPR Score (CS) -2.16
- ZFPM1 (zinc finger protein, FOG family member 1): CRISPR Score (CS) -2.14
- RCOR1 (REST corepressor 1): CRISPR Score (CS) -2.13
- ZNF281 (zinc finger protein 281): CRISPR Score (CS) -2.13
- PIAS1 (protein inhibitor of activated STAT 1): CRISPR Score (CS) -2.03
- VEZF1 (vascular endothelial zinc finger 1): CRISPR Score (CS) -2.02
- AIRE (autoimmune regulator): CRISPR Score (CS) -2
- GABPA (GA binding protein transcription factor subunit alpha): CRISPR Score (CS) -1.97
- FOXD2 (forkhead box D2): CRISPR Score (CS) -1.96
- ZNF384 (zinc finger protein 384): CRISPR Score (CS) -1.93
- ARID1A (AT-rich interaction domain 1A): CRISPR Score (CS) -1.91
- PATZ1 (POZ/BTB and AT hook containing zinc finger 1): CRISPR Score (CS) -1.91
- ETV6 (ETS variant transcription factor 6): CRISPR Score (CS) -1.89
- NFAT5 (nuclear factor of activated T cells 5): CRISPR Score (CS) -1.89
- KAT7 (lysine acetyltransferase 7): CRISPR Score (CS) -1.87
- GTF3A (general transcription factor IIIA): CRISPR Score (CS) -1.85
- TCF7L1 (transcription factor 7 like 1): CRISPR Score (CS) -1.84
- ZNF408 (zinc finger protein 408): CRISPR Score (CS) -1.84
- HOXB5 (homeobox B5): CRISPR Score (CS) -1.83
- UBTF (upstream binding transcription factor): CRISPR Score (CS) -1.83
- GATA2 (GATA binding protein 2): CRISPR Score (CS) -1.81
- ZMIZ1 (zinc finger MIZ-type containing 1): CRISPR Score (CS) -1.77
- PKNOX1 (PBX/knotted 1 homeobox 1): CRISPR Score (CS) -1.77
- THAP12 (THAP domain containing 12): CRISPR Score (CS) -1.76
- ZNF653 (zinc finger protein 653): CRISPR Score (CS) -1.75
- MYRF (myelin regulatory factor): CRISPR Score (CS) -1.75
- NEUROD2 (neuronal differentiation 2): CRISPR Score (CS) -1.72
- FLI1 (Fli-1 proto-oncogene, ETS transcription factor): CRISPR Score (CS) -1.72
- ZNF574 (zinc finger protein 574): CRISPR Score (CS) -1.7
- ZEB2 (zinc finger E-box binding homeobox 2): CRISPR Score (CS) -1.66
- MBD3 (methyl-CpG binding domain protein 3): CRISPR Score (CS) -1.62
- SSRP1 (structure specific recognition protein 1): CRISPR Score (CS) -1.62
- PRDM15 (PR/SET domain 15): CRISPR Score (CS) -1.59
- FOXD4L1 (forkhead box D4 like 1): CRISPR Score (CS) -1.59
- ZNF521 (zinc finger protein 521): CRISPR Score (CS) -1.58
- SP1 (Sp1 transcription factor): CRISPR Score (CS) -1.54
- NHLH1 (nescient helix-loop-helix 1): CRISPR Score (CS) -1.54
- ZBTB21 (zinc finger and BTB domain containing 21): CRISPR Score (CS) -1.54
- HES5 (hes family bHLH transcription factor 5): CRISPR Score (CS) -1.53
- POU2F1 (POU class 2 homeobox 1): CRISPR Score (CS) -1.53
- MAFG (MAF bZIP transcription factor G): CRISPR Score (CS) -1.51
- SETDB1 (SET domain bifurcated histone lysine methyltransferase 1): CRISPR Score (CS) -1.51
